Gene set: NR2C2AP
Organism: Homo sapiens
Source: Harmonizome dataset CM4AI KOLF21J CRISPRi Gene Perturbation Atlas
Set type: gene perturbation
Association: gene-gene perturbation associations by differential expression of gene A following perturbation of gene B
Measurement: gene expression by RNA-seq
nuclear receptor 2C2-associated protein.  (NCBI Entrez Gene Database, 126382)

Increased expression (420):
ZNF610, LDLRAP1, MED18, ASB14, ASB18, MANSC4, ARHGAP30, SMIM10L2B, BGLAP, CC2D2B, FCRL5, PNCK, BAAT, GADL1, SARDH, NFKBIL1, RAPSN, TNFAIP6, ZNF233, MYOM1, SLC15A2, SH3BP5L, KCNJ8, MAP7D2, SERPINE3,
PDYN, OR1A1, LOC102723564, SLC26A4, CILP2, SLC6A1, ECEL1, USF1, TNFSF15, AIFM2, GJB3, TMEM191C, PTAFR, GSTM2, IQCJ, MICALL2, RASSF10, TMEM225, TMEM217, TMEM184A, CENPQ, CDK5R1, NWD1, NWD2, SLC22A6,
PRR22, THEMIS, MYL3, RAMP3, NPY, PANO1, SOST, SCIN, SMCO1, PRSS27, BTBD18, FAM161B, FGF4, IDH3B, TCEAL1, HMX2, NAALAD2, LMLN, NUDT19, PCGF1, CBY3, TTPA, RLN2, EHBP1L1, KHDC3L,
NPIPA1, CRYGS, MMP26, TMC2, NPTX2, SULT6B1, RASSF6, ACOT12, DIO2, MDH1B, CDK15, RGPD4, ARHGEF40, NPIPB6, CSGALNACT1, SH2D2A, STX11, SIM1, PLEKHA2, C2orf72, USP6, PCDHGA9, THBS2, IMPG1, IMPG2,
MMD2, PMP22, PCDHGC3, CNTN3, CSAG3, HTR3E, VSIG1, SMTNL2, PSPN, NSMCE3, GPAT3, ODAD3, SMIM31, FYB2, SHISAL2A, SPMIP3, SAXO4, TMSB15C, ZC3H11C, ZFTRAF1, ECRG4, SPACA6, ARSL, H4C1, FAAP24,
CFAP77, CARMIL3, CCDC163, GARIN5A, ATOSA, LOC124900192, PP2D1, ENPP4, NPHP1, FPGT, KCNG2, AXDND1, LYSMD1, OLAH, COL6A6, CBLN1, ZSWIM1, AGA, ZBTB12, ZNF285, PLEKHG4, MAP3K6, TAS2R5, ZNF436, GDA,
C5orf58, C1orf87, HEMK1, TMEM236, TVP23A, GSC, ZFP2, OPLAH, BARX2, SCART1, RBM44, PPM1M, ADPRH, C1QTNF7, MIA, PDE1C, TMCO6, MEX3B, HAP1, FLT3LG, TLR2, TFEB, MYH15, LEF1, C9,
KANK4, TNFRSF25, CDH18, HTR1E, TCIRG1, PLET1, TAC1, OLFML1, SLC7A9, IRGM, C22orf42, ZNF599, TEX11, P2RX1, ALS2CL, GRIN3B, SEC14L4, CCDC183, CRHR1, JSRP1, RARB, GPR12, CDC20B, GHDC, NGF,
SPATA32, CTNS, ZNF471, HSPB8, SV2C, S100A14, FAM163B, TIGD3, MROH9, SMIM24, GLOD5, DPRX, BTNL9, SLCO2A1, DMRTA1, C6orf136, PLCL1, ABLIM3, GPR157, NAT1, INSL3, ZNF383, MAP1LC3B2, SIDT1, ANAPC2,
SERPINB4, PCDHAC1, FBXL19, CCDC172, DDIT3, ZNF835, TMEM255A, ENO3, PCSK1, CPN1, CCNI2, MYH7B, KLC2, KLC3, KIFC2, SMIM17, BCORL1, THEMIS2, RASL11A, CMTM1, NR5A1, NFKBID, RILPL2, LYPD1, BCL2L10,
CISH, IDI2, UBXN11, SDS, PRH2, ZNF112, ANGPTL4, MC5R, MYOZ2, ZXDB, PSORS1C2, ITLN2, PADI4, SH2D3C, OTOGL, FUT1, GNB3, KCNK13, RBSN, SP100, NRBP2, GPER1, SUN3, SLC30A10, LIMS2,
FSTL5, POPDC3, ABCA10, SLC28A1, GALC, PSD4, C16orf54, IL10RA, SHOX, PF4V1, ANKRD31, CHRM2, COL5A3, TMPRSS13, LKAAEAR1, GLB1L, GALNT9, WRAP53, DTD2, KCTD5, ATP10A, ZBTB21, CCDC74A, STX10, ZNF223,
SERPINI1, AFG2B, SMC5, TRIM28, RGMA, ABCD4, WDR12, MSI1, APLP2, AGFG2, PTMA, ZC3H7A, MTMR2, TOMM20, ZNF317, ANKRD49, SLC27A5, ZKSCAN4, PRNP, HTR2B, THNSL2, LPAR6, DNAI1, ADAM17, AP5M1,
EHMT2, PFN1, STPG4, ZNF175, CDK2AP1, ZNF316, SLC67A2, UBE2D4, PKD2L2, LRRC4, BIVM, TICAM2, CYB5R5, NXPH1, ACAA1, WDR83, FRMD8, NUDT8, MIB1, MPST, SERPINB1, ING1, ELOF1, NCK2, GPATCH3,
ADGRB2, ZNF816, SRRM2, MFAP2, TENT4B, PPDPF, RNASEK, LRRC37A3, ACTR8, LRATD2, RAB6B, YBEY, SUDS3, FREM2, TPM2, RPL13A, NDUFAF6, SRSF12, MYL9, LYRM2, TRAPPC2B, BANP, SRRD, BET1L, CDO1,
NCSTN, RNF34, DHRS3, RPS23, ZNF738, POLH, NUDT21, LARGE2, ATP5MG, JUP, MAML2, LNPK, RASAL2, BID, EIF2B5, HMGB2, ZNF595, CANX, ARHGAP23, GEMIN6, RPS15, TM7SF2, IDO1, FANCI, SLC5A6,
GARS1, OXSR1, SRSF10, PRRG1, CTSC, CABIN1, HAUS4, YME1L1, EFHD1, STK32A, PHKG1, PRSS21, PRSS23, SLIT1, ASIC1, EFCAB5, AP5S1, MAEA, MCM10, MED4

Decreased expression (192):
CCDC88B, NEFH, SPDYE2, ALDH1A3, NLRX1, TEX261, UNC80, HBEGF, XPA, ROGDI, ZBBX, FMO4, CYP19A1, TMEM187, TMC1, SLITRK3, MSH4, C1orf74, CBR3, HS1BP3, DNAH1, ZNF696, CCDC102A, FOXL2NB, MICALL1,
TNK1, SERTAD4, JRKL, THAP8, EPS8L1, PRB3, MTNR1A, FGD3, GMPR, SH2B2, GDF3, ST3GAL5, B3GALT6, PPT2, LIPT2, LFNG, CAT, EML6, CACNA1H, PLEKHO2, TMCC2, MTSS2, ATP2C2, PIDD1, KCNA2,
MSANTD7, ATP23, ITGA3, MROH8, ZNF548, THRA, H2AC11, EPHA8, TMC5, DACT1, IFFO2, TSBP1, LRRC47, MAP1A, KDM8, CCL28, SNAPC2, NPIPB12, BCL6, AGAP4, RHBDL3, KNSTRN, TIPIN, METTL1, SLC44A5,
TCF12, PIGX, NOX4, NCAM2, SLC29A1, TAFA5, FLVCR2, ZNF561, POGK, DDX46, DZIP1L, CIT, KDM4B, RCAN2, ZFPM1, FHAD1, SLC2A8, SETD4, CEP57L1, COQ8A, SOCS5, BRD3OS, ZFAND2A, STK17B, TBPL1,
EIF4G3, WAC, MSTO1, SLC16A2, PPP1R11, CORO2B, PAFAH2, PSMB8, ASPHD2, POLD4, ZNF605, ERO1B, PLS1, NES, TM7SF3, SRP68, ESPN, HSPA2, CBS, ADAMTS16, LAMA5, HERPUD2, SETD6, SPATA7, C1orf35,
MTCL3, AFF3, ARID1B, NIT2, GUSB, CTSB, SMIM11, SDHAF1, SERINC5, FBXW8, ANXA11, NCOA5, REXO4, PGS1, ECT2, RBM33, ZNF354A, SCGB2B2, PLAGL2, KRI1, HGS, KIF1A, DBT, ROBO1, TTC7A,
ATP11B, KAT6A, AARS2, IER5, LIPT1, FURIN, GEMIN4, CCL26, MSRA, PRKD1, ENAH, SPICE1, PPP1R16B, EXOC7, CYYR1, TIAM2, TNRC6A, HNRNPU, RTCA, CDK19, MEX3A, NR2C2AP, H3C6, ABCB10, ZFP62,
ARHGEF5, TM2D3, RNF144A, PODXL, FNDC3A, PUS7, ZNF609, USP13, ATF7, TRIT1, MEGF10, POC1B-DUSP6, HDDC3, TTLL7, SPIN4, SNRNP48, EFR3B
